LJI308_COLO 205
Homo sapiens, Harmonizome dataset Tahoe Therapeutics Tahoe 100M Perturbation Atlas

LJI308 perturbation in COLO 205 cell line (Tahoe Therapeutics)

Set type: drug perturbation
Association: gene-drug perturbation associations by differential expression of gene following drug perturbation
Measurement: gene expression by RNA-seq

Increased expression (100):
LMO7 B2M TPT1 GCLC LCN2 HLA-B FTL EPSTI1 EXT1 IFI6 ANXA2 INTS6 MT2A RNF213 PARP14 SQSTM1 NFAT5 AREG SMAD3 ZSWIM6 CYP3A5 STAT1 SP100 TMC5 C6orf132
SCD TJP1 RAB7A BAIAP2L1 MAP7 HNRNPA2B1 HLA-E RPL7L1 KLF5 DNAJC15 FNDC3B PERP MYO1E S100P ACTG1 ATP1B1 AKAP13 RIGI EFNB2 SLC38A1 XAF1 PGK1 CTNNA1 VCL ERBIN
YWHAZ PTMA MUC20 SDC4 KRT19 HLA-A FTH1 MACC1 ANKRD10 IFIT3 LDHA MCTP1 CSTB RPL35A APOL1 TMSB10 GULP1 LIMA1 ASPH EPB41L1 DST HCN1 HKDC1 HLA-C ERN1
STS SPTBN1 MX2 NT5C3A IFITM3 PLSCR1 LAMA4 EIF1 BCL2L1 RPL37A LPP KYNU RFFL H3-3B PTPN12 WSB1 TM4SF19 RPS12 GMDS DIP2B ABCC3 NCEH1 ZKSCAN1 RPS24 CATSPERB

Decreased expression (100):
UBC, RNF43, P4HB, TXNIP, HSP90B1, PDIA3, UBR2, NRIP1, COG6, BTBD9, N4BP2L2, PTEN, P4HA1, TOP2A, PTBP3, BCLAF1, NCKAP5, PDIA4, DIAPH3, LRBA, UBAC2, EHF, HBS1L, CD46, ELF3,
PRELID2, UTY, ETNK1, MCTP2, ZNRF3, PPP1CB, ESRP1, SLC12A2, RALGAPA2, RBM33, METTL15, ARRDC3, TFG, WDR26, MEIS2, SNTB1, ZNF638, HELZ, STRN3, ZC3H11A, TNRC6A, PHC3, SPG11, TMEM39A, ZFC3H1,
GLCE, USP3, SPRED1, CRLS1, UAP1, MBNL2, CCNL1, PDXDC1, TMEM161B, SPPL3, EIF2A, SORBS1, ZNF207, SREK1, SREBF2, PRPF8, IFNGR1, GRK3, HNRNPA1, CDK5RAP2, PRRC1, PDK3, ENOX1, OARD1, BLTP1,
SUPT5H, RREB1, TTC3, HSPA5, BIRC6, GALK2, CALU, FOS, TOB1, ZDHHC20, SRRM1, TMEM62, ZNF652, IL20RA, EIF2AK3, CNNM2, PLEKHA1, PDE8A, SMC4, ATAD2, NAMPT, TNIK, CCNK, COG3, SUCO
